UBE2L5
Homo sapiens, CM4AI KOLF21J CRISPRi Gene Perturbation Atlas, Harmonizome

Up-regulated genes (262):
OR4D2, SPATA25, CCDC28A, APOD, OOSP3, CLEC20A, PDE3B, IGIP, CFAP299, CIMIP2B, MLN, PDE5A, MAGIX, INPP5F, CH25H, C19orf25, IL5, LRRC71, HK3, TEX38, IGFN1, CTNS, SLC46A2, EDN3, ELAVL4,
ASB16, METTL5, NAPSA, PCDHGB4, ROM1, RC3H1, PAX9, ABHD1, CMKLR1, ANGPTL3, TFEC, ETDC, RHCG, F5, NTN5, MSX2, HCFC2, CATSPER3, GPR35, FBXL8, TSGA10IP, SERTM2, LRRC19, CHAD, TMEM71,
ADAM18, H1-6, TMEM72, PIK3R6, ADD3, GOLGA6A, SPEM1, PARL, C2CD2L, SIGLEC9, ZACN, FAM107A, GPR78, AKAP14, ART4, TRPC5, ANXA10, IDO2, P2RX2, BFSP2, KLHL34, AADAT, GCOM1, SMURF2, AUTS2,
C1D, PCDHGB2, HCK, LOC112694756, ANXA2R, WARS1, MUC22, IL10RB, AMZ2, ADAR, SLC46A3, ZFYVE27, PRG4, UBE2Q2, PRSS21, ACP4, FPR2, PRR18, C17orf78, SCYL1, SIPA1, CFAP276, ATOH8, ITGB4, ATP6V0D2,
KIAA1549, AKAP9, THSD1, S100A12, OR10A3, SF3B3, H2AC1, SMIM40, SPON1, XRCC4, SRMS, ARSF, KRT15, BMP5, ANXA1, GPATCH3, SPAAR, SMIM17, PHAX, HLF, SLC5A3, ARAF, MS4A5, POGLUT1, CCN1,
GPR33, CACNG3, MYF6, CSNK2A3, PVR, SPAG11A, DUSP16, LEP, TPTE2, MYO7B, DYNLT2, AADACL4, LILRB3, CCDC86, PRELP, NGB, OLFM4, GGT5, ZNF503, ASCL2, TRADD, HES7, ZFAND1, PLEKHA5, MORN3,
RPL36, GLIS1, GSDMC, CYP26C1, NLRP3, LYSMD2, RHBDL3, SLITRK1, EMILIN1, ZNF648, SERPINB3, MAG, ROPN1L, CYP2D6, IGF2, EBI3, MYH6, PHOX2A, TMPRSS11A, OR1C1, OR2L5, FKBP1C, KCNU1, DNAJC5G, DLX6,
ZNF467, IHO1, SPHKAP, VCAM1, KCNK5, INHBC, APOBEC3G, DGCR6, CLRN2, TBC1D15, PRR35, TOMM34, SFRP5, SLC22A6, SLC22A9, USP22, TDRD10, CD22, HIGD2B, CD2AP, LRFN2, MYBPHL, PRSS55, PLVAP, IFNL4,
TBX15, VWA3A, RHO, SDR16C5, TBXA2R, GLYAT, POTEF, PKNOX2, LCNL1, PLEKHG1, RAB6B, PHACTR2, PTK6, MPO, GYPB, BNIP5, ZNF718, UFSP2, TREX2, ZFP69B, ADH6, REELD1, KCNG4, TLR5, MCTP1,
IL37, PRRX1, OPRM1, LTB4R2, DUOX2, LDHAL6A, OR56A3, CEACAM6, HORMAD2, SCIN, CSRNP3, SERPINB11, SPACA5, CSRP1, INSM1, ABI1, MYO1G, STAM, CIB3, HR, CNTF, STK25, SLC35E4, CYP3A7, ITK,
NYAP2, PIGP, HHLA2, XK, PITX3, ALPK2, DYNC2I1, GML, LMOD3, TMEM86A, GSKIP, TRARG1
